Organism: Homo sapiens
Source: Harmonizome dataset Tahoe Therapeutics Tahoe 100M Perturbation Atlas
Set type: drug perturbation
Association: gene-drug perturbation associations by differential expression of gene following drug perturbation
Measurement: gene expression by RNA-seq

Increased expression (100):
- HLA-B (major histocompatibility complex, class I, B)
- NAMPT (nicotinamide phosphoribosyltransferase)
- ADM (adrenomedullin)
- SCD (stearoyl-CoA desaturase)
- FN1 (fibronectin 1)
- NDRG1 (N-myc downstream regulated 1)
- EIF1 (eukaryotic translation initiation factor 1)
- SPARC (secreted protein acidic and cysteine rich)
- MT2A (metallothionein 2A)
- UGCG (UDP-glucose ceramide glucosyltransferase)
- TPT1 (tumor protein, translationally-controlled 1)
- MYH9 (myosin heavy chain 9)
- PGK1 (phosphoglycerate kinase 1)
- ATP13A3 (ATPase 13A3)
- OGA (O-GlcNAcase)
- PTPN12 (protein tyrosine phosphatase non-receptor type 12)
- MT1X (metallothionein 1X)
- ELL2 (elongation factor for RNA polymerase II 2)
- IGFN1 (immunoglobulin like and fibronectin type III domain containing 1)
- PAPPA (pappalysin 1)
- SFTPA2 (surfactant protein A2)
- VEGFA (vascular endothelial growth factor A)
- BASP1 (brain abundant membrane attached signal protein 1)
- RBM39 (RNA binding motif protein 39)
- WSB1 (WD repeat and SOCS box containing 1)
- ERO1A (endoplasmic reticulum oxidoreductase 1 alpha)
- EDIL3 (EGF like and discoidin domains 3)
- RPL35A (ribosomal protein L35a)
- SERPINE1 (serpin family E member 1)
- HLA-A (major histocompatibility complex, class I, A)
- ZFAND3 (zinc finger AN1-type containing 3)
- NPEPPS (aminopeptidase puromycin sensitive)
- TENT5A (terminal nucleotidyltransferase 5A)
- SRRM2 (serine/arginine repetitive matrix 2)
- BTG1 (BTG anti-proliferation factor 1)
- PPARD (peroxisome proliferator activated receptor delta)
- HIF1A (hypoxia inducible factor 1 subunit alpha)
- ZMIZ1 (zinc finger MIZ-type containing 1)
- GLIS3 (GLIS family zinc finger 3)
- CCNL1 (cyclin L1)
- NUMA1 (nuclear mitotic apparatus protein 1)
- MAP3K5 (mitogen-activated protein kinase kinase kinase 5)
- RB1CC1 (RB1 inducible coiled-coil 1)
- PRRC2C (proline rich coiled-coil 2C)
- PHIP (PHIP subunit of CUL4-Ring ligase complex)
- TSC22D2 (TSC22 domain family member 2)
- SDC4 (syndecan 4)
- GRIN2A (glutamate ionotropic receptor NMDA type subunit 2A)
- RBM6 (RNA binding motif protein 6)
- DENND5A (DENN domain containing 5A)
- AFDN (afadin, adherens junction formation factor)
- P4HA1 (prolyl 4-hydroxylase subunit alpha 1)
- DCBLD2 (discoidin, CUB and LCCL domain containing 2)
- SBF2 (SET binding factor 2)
- FUS (FUS DNA/RNA binding protein)
- VMP1 (vacuole membrane protein 1)
- RPS21 (ribosomal protein S21)
- SMAD3 (SMAD family member 3)
- INSIG1 (insulin induced gene 1)
- AMPD3 (adenosine monophosphate deaminase 3)
- MSN (moesin)
- HLA-C (major histocompatibility complex, class I, C)
- FAM20C (FAM20C golgi associated secretory pathway kinase)
- CEP95 (centrosomal protein 95)
- TMSB10 (thymosin beta 10)
- CSDE1 (cold shock domain containing E1)
- TMEM41B (transmembrane protein 41B)
- CEP250 (centrosomal protein 250)
- HNRNPA1 (heterogeneous nuclear ribonucleoprotein A1)
- RAB6A (RAB6A, member RAS oncogene family)
- PFKFB3 (6-phosphofructo-2-kinase/fructose-2,6-biphosphatase 3)
- TOP1 (DNA topoisomerase I)
- BRD2 (bromodomain containing 2)
- ATP2B1 (ATPase plasma membrane Ca2+ transporting 1)
- SF1 (splicing factor 1)
- INHBA (inhibin subunit beta A)
- ZFP36L1 (ZFP36 like 1 zinc finger CCCH-type)
- YEATS2 (YEATS domain containing 2)
- USP9X (ubiquitin specific peptidase 9 X-linked)
- RPL11 (ribosomal protein L11)
- RNF213 (ring finger protein 213)
- DDX5 (DEAD-box helicase 5)
- KDM6A (lysine demethylase 6A)
- RABGEF1 (RAB guanine nucleotide exchange factor 1)
- YTHDC1 (YTH N6-methyladenosine RNA binding protein C1)
- SMAP1 (small ArfGAP 1)
- RASA2 (RAS p21 protein activator 2)
- ZNF292 (zinc finger protein 292)
- BRWD3 (bromodomain and WD repeat domain containing 3)
- KIRREL1 (kirre like nephrin family adhesion molecule 1)
- BCLAF1 (BCL2 associated transcription factor 1)
- RBMX (RNA binding motif protein X-linked)
- EIF3L (eukaryotic translation initiation factor 3 subunit L)
- EIF4H (eukaryotic translation initiation factor 4H)
- BTAF1 (B-TFIID TATA-box binding protein associated factor 1)
- FUT8 (fucosyltransferase 8)
- RNF145 (ring finger protein 145)
- ASXL1 (ASXL transcriptional regulator 1)
- RICTOR (RPTOR independent companion of MTOR complex 2)
- RLF (RLF zinc finger)

Decreased expression (100):
- VIM (vimentin)
- GAPDH (glyceraldehyde-3-phosphate dehydrogenase)
- IQCJ-SCHIP1 (IQCJ-SCHIP1 readthrough)
- HSP90AB1 (heat shock protein 90 alpha family class B member 1)
- LDHA (lactate dehydrogenase A)
- SOD2 (superoxide dismutase 2)
- VCL (vinculin)
- ENO1 (enolase 1)
- IGFBP3 (insulin like growth factor binding protein 3)
- IFIT3 (interferon induced protein with tetratricopeptide repeats 3)
- FRMD4A (FERM domain containing 4A)
- PLIN2 (perilipin 2)
- HDAC9 (histone deacetylase 9)
- HSP90B1 (heat shock protein 90 beta family member 1)
- IFIT2 (interferon induced protein with tetratricopeptide repeats 2)
- ANXA2 (annexin A2)
- CD44 (CD44 molecule (IN blood group))
- HSP90AA1 (heat shock protein 90 alpha family class A member 1)
- FTH1 (ferritin heavy chain 1)
- UBC (ubiquitin C)
- SQSTM1 (sequestosome 1)
- MARCKS (myristoylated alanine rich protein kinase C substrate)
- ABCA1 (ATP binding cassette subfamily A member 1)
- ZSWIM6 (zinc finger SWIM-type containing 6)
- HSPA5 (heat shock protein family A (Hsp70) member 5)
- TPM1 (tropomyosin 1)
- MYOF (myoferlin)
- EXT1 (exostosin glycosyltransferase 1)
- ASPH (aspartate beta-hydroxylase)
- PKM (pyruvate kinase M1/2)
- DST (dystonin)
- RPS27A (ribosomal protein S27a)
- CANX (calnexin)
- VCAN (versican)
- RPS12 (ribosomal protein S12)
- PALLD (palladin, cytoskeletal associated protein)
- INTS6 (integrator complex subunit 6)
- KTN1 (kinectin 1)
- AKAP12 (A-kinase anchoring protein 12)
- GPC6 (glypican 6)
- RPLP1 (ribosomal protein lateral stalk subunit P1)
- ABL2 (ABL proto-oncogene 2, non-receptor tyrosine kinase)
- AHNAK (AHNAK nucleoprotein)
- PDE4D (phosphodiesterase 4D)
- PHLDA1 (pleckstrin homology like domain family A member 1)
- FTL (ferritin light chain)
- TGFBI (transforming growth factor beta induced)
- MORF4L2 (mortality factor 4 like 2)
- EGFR (epidermal growth factor receptor)
- IMMP2L (inner mitochondrial membrane peptidase subunit 2)
- LAMP2 (lysosome associated membrane protein 2)
- HSPD1 (heat shock protein family D (Hsp60) member 1)
- VDAC1 (voltage dependent anion channel 1)
- HMGA2 (high mobility group AT-hook 2)
- IER3 (immediate early response 3)
- THBS1 (thrombospondin 1)
- TANC2 (tetratricopeptide repeat, ankyrin repeat and coiled-coil containing 2)
- SLC8A1 (solute carrier family 8 member A1)
- DIAPH2 (diaphanous related formin 2)
- PDIA3 (protein disulfide isomerase family A member 3)
- WWOX (WW domain containing oxidoreductase)
- RIGI (RNA sensor RIG-I)
- STAT1 (signal transducer and activator of transcription 1)
- RHOBTB3 (Rho related BTB domain containing 3)
- AGAP1 (ArfGAP with GTPase domain, ankyrin repeat and PH domain 1)
- RPS6 (ribosomal protein S6)
- GOLGB1 (golgin B1)
- TAX1BP1 (Tax1 binding protein 1)
- TENM2 (teneurin transmembrane protein 2)
- PSD3 (pleckstrin and Sec7 domain containing 3)
- NAV1 (neuron navigator 1)
- SEPTIN9 (septin 9)
- CTSD (cathepsin D)
- SFRP1 (secreted frizzled related protein 1)
- PTMA (prothymosin alpha)
- TPM4 (tropomyosin 4)
- CDH13 (cadherin 13)
- CALR (calreticulin)
- SOX9 (SRY-box transcription factor 9)
- EPAS1 (endothelial PAS domain protein 1)
- YBX1 (Y-box binding protein 1)
- PHF3 (PHD finger protein 3)
- HLA-E (major histocompatibility complex, class I, E)
- PDE10A (phosphodiesterase 10A)
- HMGB1 (high mobility group box 1)
- GBE1 (1,4-alpha-glucan branching enzyme 1)
- EFNA5 (ephrin A5)
- COL8A1 (collagen type VIII alpha 1 chain)
- RBMS3 (RNA binding motif single stranded interacting protein 3)
- IQGAP1 (IQ motif containing GTPase activating protein 1)
- RUNX1 (RUNX family transcription factor 1)
- BBX (BBX high mobility group box domain containing)
- RPS2 (ribosomal protein S2)
- IFIH1 (interferon induced with helicase C domain 1)
- PPFIBP1 (PPFIB scaffold protein 1)
- ARFGEF3 (ARFGEF family member 3)
- TSC22D1 (TSC22 domain family member 1)
- SAMD9 (sterile alpha motif domain containing 9)
- PNRC1 (proline rich nuclear receptor coactivator 1)
- MBNL2 (muscleblind like splicing regulator 2)

Set: Berbamine_SNU-423
Berbamine perturbation in SNU-423 cell line (Tahoe Therapeutics)
